BRD-K58214070_N-{3-[(2-Chloro-acetyl)-(4-nitro-phenyl)-amino]-propyl}-2,2,2-trifluoro-acetamide_PC3_24.0_h_10.0_um
Homo sapiens, Harmonizome dataset LINCS L1000 CMAP Signatures of Differentially Expressed Genes for Small Molecules

Set type: small molecule perturbation
Association: gene-small molecule associations by differential expression of gene following small molecule perturbation
Measurement: gene expression by L1000 assay

Increased expression (33):
1060P11.3, TIMP3, SPRR3, LYPD3, OLFM4, SPRR1B, F11R, ZNF91, S100A7, MAN1A1, VEGFA, MAL, KRT20, TPSB2, IGL, NFATC3, EPAS1, RNF128, RGCC, KLF9, CD9, MAFF, IGHD, HSP90AB1, S100A9,
STC1, PRTN3, MPO, BMP7, LCN2, KLHL21, CA4, S100A8

Decreased expression (40):
- ARMCX6 (armadillo repeat containing X-linked 6)
- ATG3 (autophagy related 3)
- BAD (BCL2 associated agonist of cell death)
- BASP1 (brain abundant membrane attached signal protein 1)
- BIRC5 (baculoviral IAP repeat containing 5)
- BMI1 (BMI1 proto-oncogene, polycomb ring finger)
- DLD (dihydrolipoamide dehydrogenase)
- DPYSL2 (dihydropyrimidinase like 2)
- ELK3 (ETS transcription factor ELK3)
- G0S2 (G0/G1 switch 2)
- KCTD12 (potassium channel tetramerization domain containing 12)
- KIF20A (kinesin family member 20A)
- LPAR1 (lysophosphatidic acid receptor 1)
- LYZ (lysozyme)
- MARCKS (myristoylated alanine rich protein kinase C substrate)
- MDFIC (MyoD family inhibitor domain containing)
- MGAT2 (alpha-1,6-mannosyl-glycoprotein 2-beta-N-acetylglucosaminyltransferase)
- NXT2 (nuclear transport factor 2 like export factor 2)
- OAT (ornithine aminotransferase)
- OXTR (oxytocin receptor)
- PBK (PDZ binding kinase)
- PLAC8 (placenta associated 8)
- POLE2 (DNA polymerase epsilon 2, accessory subunit)
- PPP1R14B (protein phosphatase 1 regulatory inhibitor subunit 14B)
- PTDSS1 (phosphatidylserine synthase 1)
- RARRES1 (retinoic acid receptor responder 1)
- RGS2 (regulator of G protein signaling 2)
- RGS4 (regulator of G protein signaling 4)
- SEPTIN11 (septin 11)
- SERPINE1 (serpin family E member 1)
- SERPINE2 (serpin family E member 2)
- STK17A (serine/threonine kinase 17a)
- STMN1 (stathmin 1)
- TGM2 (transglutaminase 2)
- TMEM14A (transmembrane protein 14A)
- TRIP6 (thyroid hormone receptor interactor 6)
- TSPAN13 (tetraspanin 13)
- TYMS (thymidylate synthetase)
- WFDC2 (WAP four-disulfide core domain 2)
- ZNF217 (zinc finger protein 217)
